CPC018 SKB 24H-d 4476-10.0
Homo sapiens, Enrichr library LINCS L1000 Chem Pert

Set type: genes differentially expressed after treatment with a drug or compound
Resource: https://clue.io/

Up-regulated or higher (35):
PKLR CLEC1B CHIC2 GNL3L AHNAK ZNF83 WNT7A EDA2R BBS4 CCL18 WSB2 CYP1A2 BAIAP2 HOXA11 BEX4 ALDOA BNC2 ZNF862 ZNF821 CLEC2B REEP4 L1CAM ALDH9A1 QTGAL ALOX5AP
HSPG2 DECR2 NPRL2 IGHM SH3BP5 CASKIN2 SOX11 CPNE1 MIF C14orf93

Down-regulated or lower (70):
- ACADL (acyl-CoA dehydrogenase long chain)
- ADCY2 (adenylate cyclase 2)
- AFM (afamin)
- AKT1 (AKT serine/threonine kinase 1)
- ANXA11 (annexin A11)
- APMAP (adipocyte plasma membrane associated protein)
- ARFIP2 (ARF interacting protein 2)
- ARHGEF16 (Rho guanine nucleotide exchange factor 16)
- ARID4B (AT-rich interaction domain 4B)
- ASMT (acetylserotonin O-methyltransferase)
- ASRGL1 (asparaginase and isoaspartyl peptidase 1)
- ATAD2 (ATPase family AAA domain containing 2)
- ATP2A3 (ATPase sarcoplasmic/endoplasmic reticulum Ca2+ transporting 3)
- ATP9A (ATPase phospholipid transporting 9A)
- B9D2 (B9 domain containing 2)
- BCLAF1 (BCL2 associated transcription factor 1)
- C6orf62 (chromosome 6 open reading frame 62)
- CACNB1 (calcium voltage-gated channel auxiliary subunit beta 1)
- CAPN10 (calpain 10)
- CARMIL1 (capping protein regulator and myosin 1 linker 1)
- CCDC92 (coiled-coil domain containing 92)
- CCR1 (C-C motif chemokine receptor 1)
- CDC14B (cell division cycle 14B)
- CDKN2D (cyclin dependent kinase inhibitor 2D)
- CHD8 (chromodomain helicase DNA binding protein 8)
- CIB2 (calcium and integrin binding family member 2)
- COCH (cochlin)
- CPNE6 (copine 6)
- DCAF11 (DDB1 and CUL4 associated factor 11)
- DNTTIP2 (deoxynucleotidyltransferase terminal interacting protein 2)
- DOCK6 (dedicator of cytokinesis 6)
- DRAM1 (DNA damage regulated autophagy modulator 1)
- ENPP1 (ectonucleotide pyrophosphatase/phosphodiesterase 1)
- ERBIN (erbb2 interacting protein)
- FAM135A (family with sequence similarity 135 member A)
- FAM234B (family with sequence similarity 234 member B)
- FBXO9 (F-box protein 9)
- FLI1 (Fli-1 proto-oncogene, ETS transcription factor)
- FUBP1 (far upstream element binding protein 1)
- GALNT1 (polypeptide N-acetylgalactosaminyltransferase 1)
- GAR1 (GAR1 ribonucleoprotein)
- GCLC (glutamate-cysteine ligase catalytic subunit)
- GRID2 (glutamate ionotropic receptor delta type subunit 2)
- GRN (granulin precursor)
- GUF1 (GTP binding elongation factor GUF1)
- H2BC8 (H2B clustered histone 8)
- HLA-DRA (major histocompatibility complex, class II, DR alpha)
- HTT (huntingtin)
- HYOU1 (hypoxia up-regulated 1)
- IDH3G (isocitrate dehydrogenase (NAD(+)) 3 non-catalytic subunit gamma)
- ITGB3 (integrin subunit beta 3)
- MRPS16 (mitochondrial ribosomal protein S16)
- NPBWR2 (neuropeptides B and W receptor 2)
- NPM3 (nucleophosmin/nucleoplasmin 3)
- NPR2 (natriuretic peptide receptor 2)
- NR2F6 (nuclear receptor subfamily 2 group F member 6)
- NRP2 (neuropilin 2)
- OXA1L (OXA1L mitochondrial inner membrane insertase)
- PMPCA (peptidase, mitochondrial processing subunit alpha)
- PNLIPRP2 (pancreatic lipase related protein 2 (gene/pseudogene))
- POLE2 (DNA polymerase epsilon 2, accessory subunit)
- RARB (retinoic acid receptor beta)
- RENBP (renin binding protein)
- RETREG2 (reticulophagy regulator family member 2)
- RRN3 (RNA polymerase I transcription factor RRN3)
- SLC5A6 (solute carrier family 5 member 6)
- ST3GAL6 (ST3 beta-galactoside alpha-2,3-sialyltransferase 6)
- TIMCC (TIM double twin CX3C motif chaperone)
- TOR1A (torsin family 1 member A)
- ZNHIT2 (zinc finger HIT-type containing 2)
